# Gadd45A Aversive Post-Transcriptional Memory-Related GSE100923 1

Organism: Mus musculus
Source: Enrichr library RNAseq Automatic GEO Signatures Mouse
Set type: genes differentially expressed between conditions of a GEO RNA-seq study

Up-regulated or higher (250):
9330161L09Rik Abhd10 Abhd3 Acad12 Acadvl Acly Acot9 Acta2 Adgre5 Afap1l1 AI606181 Akap12 Aldh1l1 Aldh3b1 Als2cl Anpep Ap3s1-ps2 Arhgap27 Asic1 Atic Atp10a Atpaf2 Aven Avpr1b Azgp1
BC004004 BC035044 Bcam Bgn Blnk Bpgm C4b Cables1 Capn2 Card19 Cat Cc2d1b Ccser1 Cd63 Cd81 Cdca7l Cdh5 Cept1 Chchd1 Cipc Cldnd1 Cmpk1 Col8a1 Cpxm2 Crip1
Ctdsp1 Ctnna1 Ctsf Ctss Dhrs7 Dmrtb1 Dnah6 Dnajb9 Dysf Ebf1 Elof1 Epas1 Eps8l1 Eps8l3 Esam Esyt1 Ets1 F11r Fadd Fam111a Fam114a1 Fbxw8 Fcgr3 Fcrl1 Fgf1
Flii Foxf1 Gab2 Gadd45a Gbp2 Gbp3 Gdf5 Gfap Ginm1 Gm10359 Gm10493 Gm12671 Gm14445 Gm16042 Gm2244 Gm28437 Gm28661 Gm2a Gm5829 Gm6158 Gm9531 GM9747 Golga7 Gpr108 H2-K1
H2-Q4 Hadha Hepacam Heyl Hmgcs2 Hsdl2 Hspb8 Ifi27l2a Ifit3 Ifit3b Ifitm3 Igfbp2 Igtp Irgm2 Itgam Itgb5 Itm2a Klf11 Klf4 Krcc1 Lamb2 Lamp1 Lap3 Lgals3bp Lgals9
Lig1 Lpar6 Lrig1 Lrrc32 Maged2 Maob Mcc Micall2 Mks1 Mmadhc Mnmip1 Moap1 Mgat2 Mrps25 Msi2 Msn Mtap Mtus1 Mx2 Mxra8 Mycn Myh11 Mylk Nat8f4 Nes
Nfia Nid1 Nod1 Npc2 Nup37 Nxn Nxt2 Oard1 Oasl2 Id3 Ostf1 Palld Paqr5 Parp9 Pbk Pcdha3 Pcdhgb4 Pdcd10 Pdgfrb Pear1 Phyh Pltp Ppp1ccb Ppp2r3c Ptges3
Ptprm Rapgef4 Rasgrp3 Rasip1 Rbpms Rhoc Rida Rnaset2b Rnf181 Rorb Rpl23a-ps3 Rrbp1 S100a16 S100a6 S100b Sall1 Sema4c Serinc4 Serpinc1 Sh2d1a Shc1 Slc10a7 Slc14a1 Slc16a3 Slc25a13
Snx1 Snx8 Sox2 Sox3 Sox7 Spdef Sptssa St3gal4 St3gal6 St6gal1 Stat1 Suclg1 Tacr1 Taf13 Taf7 Tagln2 Tapbp Tbx15 Tbx3 Me1 Tgfbr2 Tm7sf3 Tmem204 Tnfrsf13b Tnfrsf1a
Tnfrsf1b Tns2 Tob1 Tpd52l2 Trdc Trim34a Triobp Trp53bp2 Tspan31 Ttl Txnrd2 Uaca Ublcp1 Uchl5 Uhrf1 Usp35 Vbp1 Vsir Vwa1 Wasf2 Xxylt1 Zfp143 Zfp36l1 Zfp59 Zfp90

Down-regulated or lower (249):
Celf2, Plcxd3, GM17555, Zc3h12b, Ubxn2b, Xpo4, Tet2, Eml6, Ahctf1, Eea1, Pggt1b, Cep162, Prpf4b, Zfp81, Klf12, Dpy19l4, Zfp26, Trip12, Nipbl, Plag1, Aff4, Otud4, Ppp1r12a, Marchf1, Avl9,
Cacnb4, Pign, Kcnma1, Akap10, Grpr, Col19a1, Pde1c, Gm17132, Ryr2, Smg1, Clock, Btaf1, Gm11870, Fhip1b, Cers6, Mga, Ythdc2, Sf3b1, Kcnq3, Tpr, Kdm5a, Pak3, Ltn1, Zkscan8, Sntb2,
Sphkap, Chuk, Med12l, Dicer1, Pdpk1, Adamts3, Dnajb14, G430049J08Rik, Fgd4, Nsd3, Vps13c, Ankrd12, Lcorl, Lancl2, Xkr4, Ccdc73, Scaf11, Zbed6, Arhgap5, Map9, Exph5, Ints6l, Lrp1b, Rbm5, Zbtb37,
Gm15280, Cntrl, Klhl11, Flnb, Ncam2, Cntnap5c, Vopp1, AC132444.6, Prkdc, Zfc3h1, Alms1, Mysm1, Samd12, Sec24a, Cep295, Wdr31, Syt10, Pcm1, Mmp12, Lmbrd2, Son, Gm45038, Tmem72, Uprt, Snx13,
Usp34, Slk, GM21750, Iws1, Zfp329, Mdga2, Trpm3, Ppp1r9a, Trpc5, Hectd1, BC005561, Zkscan16, Zfp966, Zfp369, N4bp2l2, Nav3, Alg10, AI314180, Brd10, GM21962, Akap11, Gm42785, Pbrm1, Bbx, Csrnp3,
Cdr1, Grm5, Frmpd4, Rfx7, Pyurf, Dcaf17, Gabrb2, Gspt1, Baz2b, Utp20, Ryr3, Camsap2, Csmd1, Bltp1, Phka2, Klhl32, GM21897, Zfp973, H2-T24, Btbd7, Brwd1, Nbea, Pds5b, Abca8b, Asxl2,
Dnajc13, Tia1, Aff2, 1700109H08Rik, Dync2h1, Dop1a, Unc80, Atp13a3, Ago3, Arfgef1, Mphosph9, Nopchap1, Klhl28, Arfgef3, Mettl4, Zc3h12c, Dennd5b, Fam120c, Cntnap5b, Ubr3, Gm9938, Zyg11b, Zfp445, Skic3, Samd5,
Tnpo1, Tnks, Crebrf, Lonrf3, Zfhx4, Tenm1, Ccdc171, Pank3, Pclo, Rock2, Zbtb20, Gm42669, Ap5m1, Cdh6, Gm43960, Stxbp5l, Gm14391, Ppm1k, Atad2b, Gm14421, Bdp1, Dcp2, Vmn1r-ps128, Anapc1, Dok6,
Tcf4, Zfp398, Pabpc5, Atp11b, Syt14, Hipk3, Slco1a6, Dcc, Fam135b, Adam22, Reps2, Palmd, Lcor, Ccnt2, Fnip1, Itsn2, Ralgapa1, Asxl3, Vldlr, Lnpep, Cacna1e, Gcc2, Skil, Ubr1, Prkg1,
Rictor, Zfp871, Ccser2, Kcna3, Birc6, Rgs7bp, 9930111J21Rik2, Appl1, Arid4b, Slc9a7, Dzip3, Cdk7, Mdm4, Rasal2, Cacna2d1, Gm37515, Amer2, Osbpl8, Cbx5, Ncoa2, Atm, Dgki, Dennd4a, Alkbh8

Study: GSE100923
